diethylstilbestrol mus musculus gpl6887 gse37969 chdir (part 1 of 2)
Mus musculus, Enrichr library Drug Perturbations from GEO 2014

Study: GSE37969
Set type: genes differentially expressed after treatment with a drug or compound
Resource: http://www.ncbi.nlm.nih.gov/geo/

Up-regulated or higher (3732):
Cenpt, Slc25a53, Btg1, Med26, Sulf1, Gzf1, Cldn12, Gstp1, Actr1b, C2cd3, Msx2, Tipin, Cirsr, Sema3a, Pwp2, Klf4, Dnajb6, Tsc22d3, Myo10, AI316807, Pygo2, Psmb9, Ehmt1, Ddx28, Agpat4,
Supt5, Emp1, Arid5b, Mterf1a, Aldh3a2, Myl6, Elf3, Thoc1, Dynll2, Hnrnpul2, Chaf1b, Tmem242, Arl4c, Nr2f2, Phc1, Cdca5, Tst, Smn1, Kdm6b, Cox7a2l, Usf1, Cdk11b, Rela, Fes, Rpl27,
Naa40, Unc45a, Snip1, Cdk14, Mboat1, Prickle2, Aebp1, Rpl9, Glg1, Lias, N4bp2l1, Lrp8, Ass1, Six5, Cpsf6, Rnf145, Mbd3, Gmip, Dph2, Mgst1, Acaca, Zmynd11, Gins4, Rps12, Slc9a1,
Noa1, Pcbd1, Cnot10, Rad54l, Fbxo10, Khsrp, Pogk, Clstn1, Mta2, Ddx24, Grk2, Rps15a, Cdon, Frat2, Hnrnph1, Cdc20, Psme4, Txndc5, Hif1an, Zfp2, Camta1, Csrnp2, Ctdspl2, Lpgat1, Grina,
1700109H08Rik, Il13ra1, Vdac1, Zfp707, Dpy30, Nit2, Pmm1, Foxp1, Gins1, H2ac12, Ppie, Ywhaq, Cars2, Lgals3, Apbb2, Plxna2, Mrm1, Tcf7, Sergef, Trub2, Misp3, Sema4b, Pnck, Ccar1, Slc44a1,
Katna1, Rasgrp4, Isy1, Fam234a, Tcea3, Ptdss2, Ggnbp2, Bspry, Pfdn5, Smarcc1, Ly6g6d, Ncdn, Atp9b, Lman2l, Mast2, Mark2, Anxa5, Arid1b, Nqo2, Dtx2, Nap1l1, Yod1, Tnrc6c, Ptn, Vps33a,
Gpat4, Scaf8, St3gal6, Ift122, Stc1, Nedd8, Crtap, Alg9, Aldh5a1, Naa38, Tle6, Prrc2b, R3hdm1, Ppm1l, Rilpl1, Sfxn2, Hectd2, Rpl22, H3c6, Dennd6a, Fxyd6, Commd10, Sh3gl2, Ddx18, Nrf1,
Baz2b, BC003266, Ilrun, Trp53bp2, Mkrn2, Cmtr1, Camkk2, Wars2, Mtmr9, Rps27a, Tubb5, Tulp4, Mcm5, Gsta4, Mcl1, Smyd2, Parva, Kif11, Mdk, Capg, Rpl32, Ndst2, Dnttip1, Nsd3, Pex5,
Spg21, Clns1a, Rufy1, Katnbl1, Hsd3b7, Tgfbr1, Clic3, Zcchc7, Ugt1a7c, Arl6ip4, Ttc5, Ogt, Bex2, Pex19, Zfp90, Cuedc1, Msrb1, Gspt2, Xrcc1, Scrib, Fstl1, Exosc10, Pik3r3, Bbx, Xpo6,
Dync1h1, Atp23, Kif2a, Elf4, Klhdc3, Xist, Ints14, Igfbp4, Prpsap1, Cenpi, Mphosph9, Cnp, Piezo1, Nedd4l, Map2k5, 1110038F14Rik, Gnpda2, Appl1, Slc25a28, Pfkm, Tmem183a, Ahi1, Exoc4, Slc8a1, Gmpr,
Rfc4, Pold1, Rbm4b, Zfhx3, Atg2b, Tmem42, Gle1, Sltm, Atg12, Chaf1a, Dctn4, Gemin7, Plcd1, Mtch1, Psap, Purb, Tgfbr2, Idh2, Prrc2c, Smc1a, Stn1, Fndc5, Smagp, Eftud2, Ncapd3, Smarcad1,
Fah, Copb2, Psenen, Mrpl50, Ildr2, Gramd1b, Pex16, Erln, Serinc2, Echs1, Fdps, Slc35h1, Alad, Magoh, Arpc1b, Ifnlr1, Spata24, Bckdhb, Slc2a13, Srsf6, Hs6st1, Arfip2, Por, Ip6k1, Ndufa2, Pold2,
Zfp275, Cutal, Lancl1, Csnk2a2, Tk2, Ift140, Eif3k, Xylt2, Trip12, Sub1, Tk1, Psma7, Tecr, Cul5, Rps28, Impdh2, Csnk1g3, Atox1, Lancl2, Ctnnd1, Zkscan14, Ncam1, Dag1, Fam13b, Plcl2,
Ssbp4, Dbf4, Kdm7a, Tmem87a, Ccdc163, Plcg2, Ltbp4, Rnft2, Thrap3, Sall2, Rabep2, Eif1, Rpl35a, Scamp2, Hdgf, Dcp1a, Ecd, Kmt5c, Hp1bp3, Exosc7, Ctcf, Hlcs, E130308A19Rik, Ap5b1, Dolpp1,
Strn, Lmnb1, Plekha6, Cdc7, Atxn7l3, Grk6, Ptprs, Ccnt2, Emg1, Sf3b4, Sprr1a, Gapvd1, Etnppl, Kras, Tmem185b, Grip1, Zswim4, Dab2ip, Apip, Dnmt3b, Sesn1, Ldlrap1, Sec24b, Inafm1, Tmx4,
Serf2, Hspa8, 2810025M15Rik, Rps17, Nelfcd, Tada3, Esrp1, Ski, Jpt2, Rfx2, Mre11a, Map7d1, Raver1, Ncapd2, Lrig1, Ctnnbl1, Meis2, Arhgef6, Ifi30, Inpp5k, Tango2, Rnf8, Klhl25, Igtp, Mnmip1,
Egfr, Lsm5, Aimp2, Got2, Krit1, Sox13, Ovca2, Cyb5b, Pigt, Pbx1, Cdc42ep3, Kmt2a, Galnt17, Dbr1, Garre1, Mettl2, Phf5a, Pear1, Spr, Tmem141, Myl12b, Usp19, Hnrnpa1, Sgo1, Polr1b,
Nucleolin, Sack1f, Lzts3, Gpc3, Sqle, H2az2, LOC100045999, Commd4, Mul1, Psmb4, Snx18, Fgd6, H1f0, Dsg2, Ophn1, Zdhhc21, Rnf19a, Ppih, Mmadhc, BC057079, Maged1, Eef2k, Mrpl3, Chfr, Tmco4,
Cttnbp2nl, Dnajc30, H2ac22, Ldb1, Traf6, Prmt3, Lsm12, Pdia5, Kidins220, Def6, Phldb1, Sparc, Polg2, BC046404, Usf3, Upf3a, Vcl, Rpl12, Fscn1, Zcrb1, Lamc1, Kifap3, Kif2c, Mfap1b, Pcdhb7,
Nae1, Nfic, Cldn4, Ccdc28b, Tril, Bicc1, Sfxn1, Gcat, Prpf4, Rab28, Nt5c2, Cyth3, Rims3, Capn6, Pogz, Epc2, Aplp2, Tcf25, Ptpn21, Bltp2, Kctd15, Cadm1, mt-Nd5, Fuom, Gzmm,
Hsf1, Tmem216, Tmem109, Lonp2, Sdsl, Med1, Clip4, Ybx1, Accs, Zfp945, AU020206, Ankrd10, Tent2, Fam171a1, Rhobtb1, Oat, Svbp, Smurf2, Mtus1, Tcea2, Specc1l, Upk3b, Rec8, Plpp6, Iqgap2,
Jpt1, Tcf12, Fzd2, Rnf130, Fam168a, Ppp3ca, Lum, Msantd4, Slmap, Vegfb, Wnt4, Gemin4, Zfyve9, Mea1, Irak1, Plat, Adam15, Ttc27, Qtman, Pxylp1, Ctu1, Ermp1, Sgk3, Eola1, Snrpb,
Dennd3, Zfp821, Zfp280d, Mcat, Exoc1, Gm6548, Mrpl40, Wdr5, 5730455P16Rik, Abcc3, Ssr2, Pcsk5, Ppp1r13b, Btbd6, Ergic1, Mapk11, Nfrkb, Elp5, Lamp2, Pkn1, Ankzf1, Sac3d1, Rpl18, Ppp1r9a, Rab26os,
Zfp429, Arhgef16, Agfg2, Vsig10, Stk36, Dyrk2, Dhrs9, Psmd4, Sec22b, Gstm2, Rab11fip4, Usp11, Lbr, Gphn, Man2a1, Cul1, Bloc1s1, Col8a2, Eif2b5, Atxn1l, Sod1, Rpl8, Ddx54, Arhgap44, Dennd2a,
Cnot7, Ccdc181, Pabpn1, Eif3a, Arid2, Usp6nl, Bmpr2, Capsl, Zfp292, Dync1i2, BC037034, Eif4h, Nfs1, Tmem131, Rps4x, Rpl39, Dync2li1, Thap11, Rpl35, Copg1, Arl8b, Fcgrt, Zfp266, Mcm4, Sun1,
Prkar2b, Hmga1, Arhgef18, Knop1, Efcab14, Efna4, Tex10, Uhrf1, Tmprss6, Adck5, Tm2d3, Mrpl13, Kif3a, Spc24, Grb7, Hsp90ab1, H2bc21, Tmem254, Med14, Osbpl6, Sfn, Wdr7, Egln2, Nelfb, Tmem131l,
Ncoa5, Ranbp1, Ext1, Atf7, Stau1, Adsl, Ddi2, Eif2s3x, Prom2, Sh3bgrl, Tacstd2, Epn2, Hspd1, Brf1, Slc22a23, Atic, Cask, Traf4, Cdca4, Thoc6, Ampd3, Dbndd2, Bgn, Pi4ka, Trpm6,
Pmf1, Sfrp1, Sec14l1, Micu2, Nup133, Ash2l, Anapc16, Iqce, Ptgis, Smtnl2, C1qtnf2, Pus10, Alkbh3, Hcfc1, Ythdf1, Map4k1, Trim32, Hic2, Ift52, Mvb12b, Nsun4, Cdh3, Loxl1, Pdxp, Acad9,
Exosc4, Gli3, Ankle2, Pds5b, Alkbh4, Septin9, Tfdp2, Birc5, Ccdc174, Iqgap1, Map4k3, Polr3h, Ints6, Anks3, Sft2d2, Cfap119, H3c10, Nop58, Otud7b, Rbm8a, Mcrs1, Nod1, Cep131, Pald1, Dgkz,
Serpinh1, Zc3h18, Phtf1, Podxl, Coq7, Ercc4, Sgo2a, Rab19, Tlk2, Letm1, S100a6, Pskh1, Strap, Pdlim1, Hdgfl2, Top1mt, Ppm1d, Rgl2, 2510009E07Rik, Flii, Sfpq, Lsm2, Tshz3, Vcp, Bnipl,
Irf1, Rpp30, Prmt2, Polr1h, Stag2, Chd3, Pias2, Csrnp1, Snx4, Exoc2, Fut4, Hsd3b2, Btbd1, Nras, Nifk, Palld, Hmgn2, Sec31a, Prdx4, Hes6, Plekhs1, Dync2i1, Pknox1, Reps1, Eef1d,
Capn7, Eif4enif1, Gtpbp4, Thap3, Cdc5l, Usp28, Ctnnb1, Rpap2, Srr, Ltap1, Rn18s, Acaa1a, Megf11, Akap9, Gatad2b, Hspb1, Zbtb35, Nfix, Plcd3, Gtpbp1, Dis3l, Med24, Gemin6, Rnpep, Eipr1,
Naa15, Edn2, Cad, Ints11, Pwwp2b, Erfe, Vps13b, Saxo2, Chd6, Dapk1, Fbxw7, Nap1l4, Trim46, Snora65, Mnat1, Zranb2, Tmem51, Zfp281, Rtf1, Insl6, Dhx57, Spata2l, Rbm45, Tmed8, Fhdc1,
Dock4, Sec61a2, Rab8b, Scx, Plk1, Slc46a1, Efna1, Cbx7, Mims2, Casc3, Wdr77, Phf13, Coasy, Uba7, Cnot9, Krabd3, Tnks2, Zfp28, Nedd1, Nfatc1, Tead1, Tm9sf4, Ahcyl1, Tardbp, Flrt3,
Arl14ep, Foxm1, 2210419D22Rik, Tkt, Trmt2a, Rps27, Wdsub1, Fbxl19, Maco1, Krt5, Cldn6, Trmt112, Gtf3c2, Snrpc, Hmg20a, Wwp2, Podxl2, Dtnb, Bex3, Vrk1, A630072M18Rik, Zzz3, Ercc2, Tenm4, Dennd1c,
Exosc1, Chkb, Sufu, Lpp, Atad1, Dusp4, A930005H10Rik, Fktn, Frmd6, Specc1, Cldn15, Pak4, Scaf11, Parp2, G6pc2, H2ax, Tnfrsf18, Rcl1, Med16, Jun, Scd2, Rps25, Dlg5, Rac3, Med4,
Cnot3, Dnajc19, Osbpl3, Lad1, 9430015G10Rik, Kmt5a, Dalrd3, Pink1, Ppp4r3b, Gm4832, St6galnac5, Ppp1r26, Aasdh, Steap2, Cd63, Tfip11, Yeats2, Myh10, Sf3b2, Abcc4, Patz1, 2610319H10Rik, Ssh3, Adk, Npm3-ps1,
Ehmt2, Usp47, Ephb2, Ttll12, Ikbkg, Evc2, Ramac, Dhx35, Eif6, Scaf1, Tada2a, Galk1, Tbc1d1, Prkd3, Mios, Slk, Pum1, Pip4k2b, Tmem98, BC056474, Smim8, Cox19, Camkk1, Hdlbp, Src,
Tmem54, Gpatch11, Ppp2r1a, E2f1, Ube2l3, Epsti1, Zfp810, Akap8l, Sumo2, Rpl5, Kif23, Bhlhe40, Rps3, Dpysl3, Rptor, Akr1a1, Smad4, Zkscan5, Alg2, Dmap1, Caprin1, Cenatac, Arfrp1, Vars1, Dars1,
Hook3, Seh1l, Ern2, Chst7, Lonrf1, Kiz, Csad, Skp1, Kctd10, Cdc42ep4, Tmem177, Pamr1, Mark3, Tent4a, Dmac1, Nutf2, 0610030E20Rik, Dhx29, Lmo4, 2310022A10Rik, Prag1, Fcsk, Cc2d1b, Ddx46, Bfar,
Ccdc127, Sertad4, Kndc1, 9530068E07Rik, Tlk1, Nln, Tapbpl, Colgalt1, Fadd, Ncoa6, Pggt1b, Usp37, Tcaf1, Atxn10, Ptp4a3, Kctd2, Sh3bp2, S1pr2, Drc4, Morf4l1, Arl2bp, Ociad2, Uck2, Fhip2a, Cstf1,
Apbb1, Hmgn1, Zmynd8, Nipsnap1, Ep300, Chd2, Med10, Tceanc2, Trappc10, Nhsl2, Thoc5, Upk1b, Tob2, Lrrc47, Aif1l, Rftn1, Cdc42ep5, Sin3b, Eefsec, Nlgn2, Gstt3, Gfod1, Itpkc, Rbms2, Irf2bpl,
Nsmce1, Tgif1, Sae1, Esrp2, Pnisr, Pbxip1, Rpl10, Eln, Mllt3, Rnf26, Supt16, Hypk, Usp48, Camk2n1, Bmf, Trabd, Nrbf2, Bcl7a, Eif4a1, Thumpd1, Clk1, Gldc, Elovl6, Ipmk, Ryk,
Rhob, Dpcd, Smad6, Psmg2, BC005537, Smarca4, Nid2, Ost4, Epb41l1, Ipo5, Ank, Laptm5, Kif18b, Srsf5, Zfp157, Pfn1, A730054J21Rik, Luc7l, Echdc2, Mecom, Brpf1, Xpot, Ltbp1, Pcgf1, Ptprm,
Ndufb7, Bbc3, Mtx1, Akap7, Mib2, Dcaf7, Usp33, Usp54, Chic2, Prmt1, H1f10, Arhgap12, Ift81, Pi4kb, Ago2, Samd14, Syngr1, Phc2, Nsmaf, Rhou, Matr3, Ppp1r12a, Edc4, Mcm3, 3110009E18Rik,
Cdc42, Snapc4, Suds3, Zfp369, Fancd2, Sdc2, Akap17b, Gtf2h2, Bace1, Rplp0, Hacl2, Fbxo28, Fads1, Sphk2, Mysm1, Frat1, Nhsl1, Psme3ip1, Cd47, Tex261, Schip1, Rfc1, Slc19a1, Epha2, Dtx4, Cul7,
Akr1b10, Tcerg1, Utp4, Ubox5, Rp9, Sort1, Nsun2, Slc23a3, Tmem17, Max, Tmod3, Acp3, Pdhb, Frs2, Pdpr, Pdap1, Wnt7a, Snai3, Incenp, Calm3, Msi2, Mrps17, Zmiz2, Efnb1, Setd1a,
Hmgxb4, Pla2g10, Mettl14, Pip4p2, Pou2f1, Zc3h3, Polr3k, Bri3, Pef1, Chchd6, Ttc8, Eif2b2, Cep63, Znrf1, Mta3, Phpt1, Tubb2b, Klhl6, Zmym3, Rev1, Slf2, Homer3, Mfap3, Ppia, Tbc1d7,
Plekha2, Prickle3, Zmym5, Dnajc7, Oxsr1, Pelo, Pelp1, E430026H10Rik, Spag5, R3hdm4, Mllt11, Daxx, Sema3f, Kif3c, Snrnp70, Tab3, Macroh2a1, Zfp472, Rbm25, Ppfibp1, Nudc, Thap12, Akr1b1, Inppl1, Plxnb2,
Pitrm1, Rcan1, Dcaf6, Septin8, Lsm6, Rps6ka1, Rlf, Hus1, Vps39, Insr, Sox21, Nr2f6, Rmc1, Rps13, Plp2, Ckap5, Mtnap1, Foxk2, Pou6f1, Slc35b3, Zfyve26, Capn2, Heatr1, BC031353, Upk2,
Sh3pxd2b, Mrps31, Zfp628, H19, Camsap3, Ptges3, Heph, Tra2a, Rgl3, Iqgap3, Frrs1, Trim2, Egr1, Prpf38b, Irf9, Znrd2, Fam3c, Gm11964, Urod, Ahdc1, Ube2e3, Dnajc10, Sema5a, Poglut1, Rps10,
Dus4l, Iars2, Srsf3, Adgrg5, Phf20, Myzap, Hs3st3a1, AI846148, G3bp2, Bcor, Sart3, Ggps1, Shc1, Lrrk1, Hspb6, Rbm38, Ctnnbip1, Supt4a, Zcchc3, Snhg10, Rai14, Nlrx1, Ybx3, Tle5, Dlk1,
Rilpl2, Nthl1, Stard8, 2610524H06Rik, Snapin, Bag6, Cdca2, Set, 2010204K13Rik, Rbm28, Usp22, Eme1, 9930105H17Rik, Itprip, AI428936, Zfp213, Acp2, Prrc2a, Tmc6, Usp7, Usp20, Nek3, Dcn, Gng10, Aldh18a1,
Srsf4, Cryl1, Cog1, Sart1, Sf3a3, Vcf1, Dhrs4, Abi2, Usp30, Csnk1g2, Abhd14a, Zfp523, Pola2, Arv1, Foxn3, Angel2, Map2k6, Senp2, Enpp6, Eps15l1, Acss1, Zdhhc13, Ccnd1, Rpl41, Rtl6,
Itgb3bp, Socs4, Nfia, Sertad2, Pbrm1, Pym1, Park7, BC017643, Nfyc, Ranbp10, Plpp5, Tpm1, Nrdc, Pml, Ypel3, Fau, Ralgapb, Epb41l3, Ttll5, Psmg3, H2aj, Dtx3l, Rangap1, Arel1, Fam53b,
E2f2, Fnta, Chmp6, Vps37d, Cdca3, Snrpa, Ppp1r3b, Babam1, Akr7a5, Epop, Pank4, Dcps, Mbd5, H3c14, Dmwd, Rbms3, Nol3, Rassf7, Erg28, Srgap3, Slc44a2, Tyw1, U2af1, Pcgf6, Hmgcs1,
Setbp1, Dcp1b, Pgrmc2, Kmt2e, Cd8b1, Ccdc77, Susd4, Dpysl2, Klhl3, Nsa2, Lnpep, Setdb1, Dnaaf3, Kif21a, Tyms-ps, Gins2, Lmo2, Rfx1, LOC100044829, Zscan12, Hnrnpa2b1, Flvcr1, Ttyh3, Cckbr, Lamb3,
Cops6, Tsr3, Thop1, Clpp, Tbcd, Slc35b4, Rpl26, H2ac13, Men1, 5730409K12Rik, Adgrb2, Tmem50a, Nrep, Psip1, Trp53bp1, Rangrf, Llgl1, Nudt14, Dis3l2, Wls, Aspscr1, Kmt2b, Krt31, Rhoj, Ccnt1,
2700033N17Rik, Nabp2, Zfp41, Dlgap1, Trip6, Scaper, Zdhhc5, Luc7l3, Tollip, Kansl2, 2810001G20Rik, Bap1, Smim20, Cuta, 2310007O11Rik, 1110038B12Rik, Fance, Ppp3cb, Dync2i2, Tcof1, Ccdc22, Tsc2, Nmral1, Ftsj1, Plekhg5,
Hnrnpl, Ugcg, Mettl9, 6820445E23Rik, Cdc25b, Nav1, Hnrnpk, Msh2, Polr1a, Pllp, H2ac7, Elk4, H2ac20, Col18a1, 2010016I18Rik, Rarg, Haus5, Pacs2, Rrp1b, Adrm1, Hirip3, Mycbpap, Bckdk, Cyfip1, Dhps,
Tkfc, Klhdc9, Ppl, Wbp1, H2ac11, Amz2, Gper1, Fcf1, Zfp511, Mbtd1, 4930426D05Rik, Ttll4, Aacs, Trub1, AI597479, Gpn1, Shmt1, Prickle1, Tmem45b, Pabpc1, Psmg1, Arl3, Ube3c, Ascc1, BC021891,
Cse1l, Ap4s1, Cemip2, Trio, Togaram2, Rasa1, Rhoc, Uaca, Atad5, Ext2, Glo1, Rad50, Adnp2, Asap1, Oaz1, Med22, Rpl13, Afg3l1, Kat8, Ubap2l, Calml4, Slc35a4, Rtraf, Fbxo21, Mtif3,
Senp3, Chtf18, Epc1, H2-Oa, Rnaseh2b, Zfp46, Rfc3, Utp25, Ist1, Rmnd1, Inpp5e, Cilk1, Primpol, Sulf2, Chlsn, Neo1, Marcksl1, Reep5, Supt6, Zfp316, Bub1b, Dpm2, Atp5mg, Bcap31, Id1,
Zfp326, Nip7, Cnot6, Ppp2r5e, Tctn3, Nxn, Hoxb6, Hspg2, Zfp148, Tomm34, Mdn1, Rprd1a, Tox, Csk, Osbpl10, R3hcc1, Apeh, Rgs12, Cdca8, Ints7, Cfl1, Blmh, Gnl2, Scamp1, Actb,
Rbm26, Arhgap35, Cda, Arrdc1, TAZ, Atp8b1, Lcn2, Polr2h, Rin2, Fem1b, Tcf3, Nfyb, Tmem191, Rab43, Rundc3b, Atg101, Psmd13, Tspan3, Smarcb1, Cactin, Ggct, Lratd1, Nup98, Qdpr, Capn13,
Ubr4, Ahnak, Odc1, Ints10, Cwf19l1, Mex3a, Psmb7, H3c7, Cib1, Haghl, Faf1, Mettl27, Msantd3, Stimate, Sbk1, Rce1, Trp53i11, Wasf2, Muc1, Apaf1, Oxa1l, Ppp1r8, Parp14, Gjb6, Tug1,
Zbtb17, Gtpbp6, Polr2a, Snrnp25, Proser1, Arsb, Ppp1ca, Lsg1, Psma2, Col6a1, Rad23b, Parp1, Rab29, Scaf4, Papola, Miip, Eif4g2, Lrrc1, Ncoa1, Zfp750, Cenps, D030056L22Rik, Col1a1, Eeig2, Rnf40,
Rnase4, Efs, Ap5s1, Nub1, Txndc12, Rps6ka3, Hsd17b4, Wipi2, Ncaph, Ssrp1, Arb2a, Nup43, Sertad3, Tmem200b, Zfp12, Spcs3, Septin11, Ralgps2, 2510002D24Rik, Ppp2r5c, Mapk13, Iars1, Pik3r1, Nacc1, Pdcd2,
Vps8, Rundc1, U2af2, Ndufs4, B3GNT1, Czib, Mbd4, Fzd10, Thap7, Ier5l, Styx, Poldip2, Rnf10, Crip2, Rps2, Neu2, Snora70, Dync2h1, Srd5a3, Axl, Kdm2a, Kdm3a, Mfhas1, Nt5dc2, Epha1, Mrpl44,
Mef2b, Smad1, Mrps16, Pam, Timeless, Xpnpep3, Cct6a, P2ry6, Gigyf1, Ctu2, Pdlim3, Mtbp, Tmed10, Emc3, Odf2, Zfc3h1, Itpr2, Dusp22, Krt14, Cdkn3, Ppp1r3d, Mocos, Pabpc4, Tmem201, Zfand3,
Mlec, Cyb5r3, BC028454, Itpripl1, Get1, Cmtm4, Krt7, Scnn1a, Gcnt3, Vat1, Usp46, Med8, Axin1, Adamts2, Lig1, 8430429K09Rik, Lrpprc, Sf1, Serbp1, Usp21, Rasl11b, Timp1, Churc1, Gar1, Lrp12,
Hs3st3b1, Arhgap1, Prpf18, Plxnd1, Acy1, Eif3c, Gnl1, Lonp1, Phgdh, Idh1, Rpl7a, Qrich1, Myo5c, Add1, Ptpn11, Bcl7c, Ninl, Hbs1l, Rpl31, Dlx6, Wdr45b, Pkp4, Smu1, Jak1, Gtse1,
Eif3l, Ap3b1, H3c4, Igf2bp3, Rbm19, Cbfb, Psmb10, Cdc25c, Tbc1d5, Tctn2, Ap2a2, Psmd8, Tet1, Fpgs, Dock11, C78339, Tspan17, Coq8b, Gnaq, Poll, Rep15, Mertk, Plcb3, Moxd1, Pabir2,
Adnp, Fbxo6, Tbl2, Ddx47, Pitpnm2, Eeig1, Zfp560, Mybbp1a, Mapkapk2, Yju2, Zfp763, Ipo8, Rps16, Phactr1, Acd, Zdhhc3, Troap, Ubl5, Zcchc18, Celsr2, Sytl1, Rps6, Psma4, Rac1, Sh3rf2,
Sh3bp5l, Kdm4b, Heca, Sult1a1, Prc1, Anapc4, Sox11, Cwc22, Chka, Rfwd3, Dido1, Ddx27, Ldah, Usp39, Pif1, D230016O17, Arhgap8, Ears2, Lgmn, Prkab1, Zfp637, Gart, Ankfy1, Taf9, Tsfm
